BRD-A40431293_-666_MCF7_24.0_h_10.0_um
Homo sapiens, Harmonizome dataset LINCS L1000 CMAP Signatures of Differentially Expressed Genes for Small Molecules

Set type: small molecule perturbation
Association: gene-small molecule associations by differential expression of gene following small molecule perturbation
Measurement: gene expression by L1000 assay

Increased expression (189):
1060P11.3, AAK1, ABHD4, ADGRG2, ADM, AKAP17A, AKR1C1, AKR1C2, ANXA1, ARAP2, ARHGEF2, ASNS, ATF3, ATP1B1, BHLHE40, BRD4, BTG3, CA2, CAPN2, CD44, CD55, CD99, CDKN1A, CEBPG, CLEC3B,
CLIP1, CLU, COL6A2, CREB3L2, CSRP1, CYB5R1, CYLD, DAP, DDIT3, DDIT4, DKK1, DNAJB1, DNAJB2, DNAJB9, DNAJC3, DSG3, DUSP1, DUSP5, DYRK3, EDEM1, ELF4, ELL2, EPAS1, ERP44, ETV5,
FGF13, FN1, FOSL1, FOSL2, FOXC1, FOXD1, FSCN1, FXR1, FZD10, GABARAPL1, GABPB1, GADD45A, GATA6, GEM, GFPT1, GLS, GRB10, GSTP1, GULP1, HBEGF, HERPUD1, HMGCS1, HMOX1, HSP90B1, HSPA13,
HSPA1A, HSPA5, HSPA6, HSPD1, HSPH1, HYOU1, IFRD1, IGF2BP2, IGF2BP3, IGL, IL6R, INAVA, ISG20, ITCH, JAG1, JUN, KCNK1, KDM3A, KLF6, KLHL24, KLK5, KLK6, KPNA4, KRT17, KRT6A,
KRT6B, LAMB3, LARP6, LCN2, LGALS8, LIF, LYPD1, MAFF, MAFG, MALL, MAP1B, MAP1LC3B, MCFD2, ME1, MICAL2, MICALL1, MIR22HG, MLLT11, MSLN, MYO10, NDRG1, NEU1, NFIL3, NIBAN1, NUCB2,
P3H2, P4HA2, PDGFA, PDXK, PELO, PHLDA2, PI4K2A, PKP1, PMAIP1, POPDC3, PPP1R15A, PRNP, QKI, RAD9A, RANBP2, RAPGEF2, RGCC, RGS2, RIOK3, RIT1, RND3, S100A2, S100P, SARS1, SAT1,
SDC4, SDF2L1, SEC24A, SERPINB5, SERPINH1, SFTPA2, SFTPB, SFTPC, SH3GLB1, SLC1A4, SLC33A1, SLC3A2, SLC7A11, SLPI, SMOX, SRGN, ST3GAL1, STX3, TACC2, TARS1, TES, TFE3, TGFBI, TNFRSF10B, TNFRSF12A,
TRAM1, TRIB1, TRIM2, TRIM29, TUBB2A, TUFT1, UBXN4, UFM1, UPP1, VEGFA, YAP1, YPEL5, ZFP36, ZNF586

Decreased expression (212):
LGALS3BP SCP2 BEX1 MINDY1 ZWINT EIF5A CENPF RAB31 HLTF CCNA2 GATM GFRA1 TUBA1A PYCARD CDKN2C KIF11 PLAC8 TMEM106C NREP BAMBI CARMIL1 TJP3 TRMT5 CYP2J2 GINS2
CENPA IFIT1 STMN1 OLFM1 IFRD2 ANXA9 ERBB3 TMCO6 ALDH1A1 SOX4 TBC1D9 LSM5 ALDH6A1 LMNB1 HNRNPA2B1 TNFSF10 BIRC5 IFITM2 PDGFD GATA3 MEGF9 FBP1 TP53I3 HELLS MANSC1
RHOBTB3 SULF1 TPX2 GINS1 INSIG1 DCPH1 SH3BGRL SPDEF DEPTOR TMPO YEATS4 IRX5 DUT NEK2 HMGB2 SUCLG2 OIP5 AURKB E2F8 SRSF7 CETN3 PAICS CA12 UNG PCLAF
SYBU TFF3 DLGAP5 SEPHS1 KRT19 TYMS PVALB PLS1 BUB1 SCGB1D2 PRSS23 PIK3R1 PSENEN GSTM3 SPINK4 TMT1A UGCG SLC39A6 ASPM CDCA3 MTHFD1 CDC7 HMMR CDK2 HNRNPDL
PPM1H PTP4A2 TMEM97 THBS1 MLPH PTTG1 HADH QDPR BST2 PAFAH1B3 CEACAM1 IGFBP2 LIG1 SLC37A4 IFITM1 LSM4 AGR2 VCAN PTGDS FAM234B DSCC1 DNAAF2 MAD2L1 CXCL12 PRKAR2B
KIF4A DCXR SERPINF1 PLCB1 ANPEP UBR7 GSE1 KIF18B MYB ROBO1 PBK NR2F1 CEP55 C2CD5 SALL2 GMNN ACKR3 TPM1 IMPDH2 POLR2L SLC5A6 RARRES2 NME1 PSRC1 H2AX
EVL NUSAP1 CYB5A DICER1 UBE2C TMEM14A TP53 AKAP7 SERPINA3 KIF15 TNS3 TOP2A GTSE1 TMEM164 DHFR MARCKSL1 RRM2 ARHGDIB CDK1 PLK1 MKI67 EFEMP1 TUBB DNAJC12 LAGE3
KIF20A ISOC1 FCGBP AZGP1 PPIH TSPAN4 GPD1L CD320 TIMELESS NAT1 ISG15 SERPINA1 TFF1 POLE2 SCNN1A AURKA NHERF1 SRSF1 IGFBP4 PBX1 H4C3 MYBL1 RFC3 IGFBP5 CCNF
PCNA SORD KRAS MUC1 TUBG1 SCGB2A2 KIF23 SCD GJA1 ESR1 ASF1B LRBA
